Organism: Rattus norvegicus
Source: Enrichr library TG GATES 2020
Set type: genes differentially expressed in rat or human cells and tissues after a compound
Resource: https://toxico.nibiohn.go.jp/english/

Genes (155):
Abcb1a, Abcc3, Abcg2, Ablim3, Abtb3, Acsm2, Acsm5, Adh4, Adora2b, Ahsp, Ak4, Akr7a3, Aldh1a1, Aldh1a7, Apoa4, App, Por, Atp2b2, Bcl6, Bdh2, Bmf, Ca3, Caprin2, Ccdc117, Cd14,
Cd83, Cdc50b, Cela1, Cgn, Chmp4c, Cib2, Cidea, Cimap1b, Cmtm6, Col1a1, Col1a2, Col5a2, Comtd1, Cybb, Cyfip2, Cyp3a18, Cyp3a23-3a1, Cyp3a9, Cyyr1, Dab1, Efna5, Ehbp1, Lbp, Epcam, Ephx1,
Eppk1, Esm1, Evc, Fabp2, Fbxo27, Fbxo30, Fndc4, Foxh1, Frk, Gadd45b, Glyatl2, Gnat3, Gpx2, Gsta3, Gstm3, H1f0, Hao2, Hspa1a, Hyal3, Hyls1, Il1r1, Il1rn, Inhba, Irx1, Kynu,
Lgsn, LOC100912093, LOC100912167, LOC102549942, LOC102550606, LOC134484068, Lox, Lurap1l, Mgst2, Mnd1, Msmo1, E2f2, Mtmr7, Mup4l1, Nox4, Npas2, Nr1d2, Nrep, Obp3, Olr59, Omd, Pdgfrb, Pelo, Phlda3, Pla2g12a,
Pnisr, Ppp1r3b, Ppp2r1b, Praf2, Prkaca, Prlr, Prss23, Pter, Ptprf, Pxdn, R3hdm2, Rab30, RGD1559600, Rnf144a, Rsad2, Siglecf, Sik2, Slc13a4, Slc22a5, Slc22a8, Slc27a5, Ca1, Slc45a3, Slc4a4, Slc6a6,
Slco1a4, Slco1a6, Smim1, Snx10, Spin2b, Sri, St6galnac4, St8sia1, Stac3, Steap3, Sult2a2, Sult2a6, Tfrc, Tm7sf2, Tnfsf13, Tom1l2, Trib3, Tspyl4, Tuba4a, Twnk, Ugt2a1, Ugt2b1, Ugt2b34, Ugt2b34l1, Unc5cl,
Vnn1, Wfdc3, Wipi1, Zfp90, Znrf1

Set: 14d DIL
